LJP005 HS578T 3H-WZ-3105-0.37
Homo sapiens, Enrichr library LINCS L1000 Chem Pert

Set type: genes differentially expressed after treatment with a drug or compound
Resource: https://clue.io/

Up-regulated or higher (58):
TSPAN7, S100A2, PRKCI, A2M, TPSAB1, TMSB15A, P4HTM, SLC27A2, NID2, LGR5, IGFBP2, SFN, CERS6, HGF, SPTBN1, LIMS1, C7, SULT1A1, CYP4B1, C3, ADAM28, SPINT2, MMP7, ITM2A, SPON1,
COLEC11, NPTX2, PECR, LYZ, XIST, DCN, COL6A3, CLIC5, CLDN10, CHST15, TCF4, SPRY1, CP, BHLHE41, FKBP1B, SLC4A4, AQP1, SLPI, FBLN1, MEF2C, CLU, MMP9, ANOS1, MOXD1, PPFIBP1,
F13A1, ISG15, CDH6, GPX3, FOLR1, HBB, GUSBP3, FRZB

Down-regulated or lower (74):
- ADM (adrenomedullin)
- ARL4C (ARF like GTPase 4C)
- ARMCX1 (armadillo repeat containing X-linked 1)
- AURKA (aurora kinase A)
- AZGP1 (alpha-2-glycoprotein 1, zinc-binding)
- BMP2 (bone morphogenetic protein 2)
- BTG1 (BTG anti-proliferation factor 1)
- CBR3 (carbonyl reductase 3)
- CCNE2 (cyclin E2)
- CCNF (cyclin F)
- CDCA4 (cell division cycle associated 4)
- CDKN1A (cyclin dependent kinase inhibitor 1A)
- CDKN1B (cyclin dependent kinase inhibitor 1B)
- CHIC2 (cysteine rich hydrophobic domain 2)
- CREB1 (cAMP responsive element binding protein 1)
- CXCL11 (C-X-C motif chemokine ligand 11)
- DDIT4 (DNA damage inducible transcript 4)
- DKK1 (dickkopf Wnt signaling pathway inhibitor 1)
- DNAJB1 (DnaJ heat shock protein family (Hsp40) member B1)
- DNAJB9 (DnaJ heat shock protein family (Hsp40) member B9)
- DUSP14 (dual specificity phosphatase 14)
- DUSP5 (dual specificity phosphatase 5)
- EDN1 (endothelin 1)
- EFS (embryonal Fyn-associated substrate)
- FEM1B (fem-1 homolog B)
- FOSL1 (FOS like 1, AP-1 transcription factor subunit)
- GATA3 (GATA binding protein 3)
- HMOX1 (heme oxygenase 1)
- HSPA2 (heat shock protein family A (Hsp70) member 2)
- IER5 (immediate early response 5)
- INSIG1 (insulin induced gene 1)
- JMJD6 (jumonji domain containing 6, arginine demethylase and lysine hydroxylase)
- KDM3A (lysine demethylase 3A)
- KLHL21 (kelch like family member 21)
- LDLR (low density lipoprotein receptor)
- MAFF (MAF bZIP transcription factor F)
- MARCKS (myristoylated alanine rich protein kinase C substrate)
- MCL1 (MCL1 apoptosis regulator, BCL2 family member)
- MED17 (mediator complex subunit 17)
- MMP3 (matrix metallopeptidase 3)
- MYC (MYC proto-oncogene, bHLH transcription factor)
- NFKBIA (NFKB inhibitor alpha)
- NR3C1 (nuclear receptor subfamily 3 group C member 1)
- NRN1 (neuritin 1)
- NUP62 (nucleoporin 62)
- PFKFB3 (6-phosphofructo-2-kinase/fructose-2,6-biphosphatase 3)
- PHLDA1 (pleckstrin homology like domain family A member 1)
- PTHLH (parathyroid hormone like hormone)
- PTX3 (pentraxin 3)
- RREB1 (ras responsive element binding protein 1)
- RRS1 (regulator of ribosome synthesis 1)
- SCGB2A2 (secretoglobin family 2A member 2)
- SERPINB2 (serpin family B member 2)
- SERTAD2 (SERTA domain containing 2)
- SOCS6 (suppressor of cytokine signaling 6)
- STC2 (stanniocalcin 2)
- SUV39H1 (SUV39H1 histone lysine methyltransferase)
- TCF7L2 (transcription factor 7 like 2)
- TFAP2A (transcription factor AP-2 alpha)
- TFAP2C (transcription factor AP-2 gamma)
- TFF1 (trefoil factor 1)
- TFF3 (trefoil factor 3)
- TGIF1 (TGFB induced factor homeobox 1)
- TIPARP (TCDD inducible poly(ADP-ribose) polymerase)
- TLR4 (toll like receptor 4)
- TSC22D2 (TSC22 domain family member 2)
- UAP1 (UDP-N-acetylglucosamine pyrophosphorylase 1)
- WEE1 (WEE1 G2 checkpoint kinase)
- XBP1 (X-box binding protein 1)
- ZFAND5 (zinc finger AN1-type containing 5)
- ZFP36L1 (ZFP36 like 1 zinc finger CCCH-type)
- ZFP36L2 (ZFP36 like 2 zinc finger CCCH-type)
- ZNF22 (zinc finger protein 22)
- ZNF232 (zinc finger protein 232)
